Organism: Mus musculus
Source: LncRNA2Target, expression changes after lncRNA knockdown or overexpression

Genes that go up (1):
Fras1

Experiment: linc1361 experiment 83
